Gene list: TSAI HEK293 4
Species: Homo sapiens
Database: Enrichr library LINCS L1000 CRISPR KO Consensus Sigs
Set type: genes differentially expressed after knockdown, knockout, mutation or overexpression of the named gene
Resource: https://maayanlab.cloud/sigcom-lincs/#/Download

Up-regulated or higher (245):
ABCC5, ABCG1, ACKR3, ACSL1, ADAM10, ADAM28, ADCY9, ADGRF5, AGR2, AHNAK2, AHSG, AKR1B1, AKR1C1, AKR1C2, AKR1C3, ALDH18A1, ALG8, AMPD3, ANXA5, AP1S2, APBB2, APOA2, AQP5, ARHGAP29, ARHGEF6,
ASAP2, ATP10D, ATXN1, AXL, BAG2, BHLHE40, CA12, CAV2, CCDC86, CCL19, CCN1, CCN2, CD34, CD44, CD69, CD70, CDCA4, CDCP1, CEP170, CLDN1, CLEC11A, CLNS1A, COL15A1, COL4A6, COXFA4L2,
CRIP1, CRISP3, CSF2, CTSC, CTSH, CTSZ, CXCL10, CXCL5, CXCL9, DEFB1, DGLUCY, DLD, DLG1, DST, DUSP1, DUSP10, DUSP3, ELK3, ENTPD3, EPS8, ERAP2, EREG, ETS2, F3, F5,
FAM216A, FERMT1, FNDC3B, FOSB, FZD6, G0S2, GAB2, GBE1, GNA11, GOLGA8A, GPRC5C, GPX2, GPX3, GRAMD2B, HHEX, HIPK3, HP, ICAM1, ID1, ID3, IKZF1, IL17RA, IL6, IMPA2, INPP5A,
IRS1, ITGB1BP1, ITGB4, ITPR3, JUP, KCNJ15, KHDRBS3, KIDINS220, KLF9, KRT13, KRT15, KRT17, KRT23, KRT5, KRT6A, KRT6B, KRT7, KRT8, LAMA3, LAMB3, LAMC1, LAMC2, LIPG, LPXN, LTBP2,
LUC7L3, LYPLA1, MAGEA12, MAGEA3, MAGEA6, MAL, MECOM, MED1, MET, MGP, MGST2, MMD, MPO, MPZL2, MS4A6A, MYO5C, NAGK, NBPF10, NMD3, NQO1, NT5E, NUPR1, ODC1, OGFRL1, OXA1L,
P2RY2, PAK1, PAN2, PAX8, PBX3, PCNA, PDGFC, PDK4, PEG3, PHKA1, PKM, PKP4, PLAT, PLPP1, PLPP3, PLS3, PNN, PODXL, PPP1R14B, PRG2, PRNP, PSCA, PTER, RAC2, RBBP8,
RBM34, REC8, REEP5, RIN2, RRS1, RSF1, S100A2, SAP30, SDC2, SEMA3F, SERPINA1, SERPINA5, SERPINB5, SFN, SFRP1, SLC19A2, SLC39A6, SLC43A3, SLK, SLPI, SMS, SOD2, SPAG9, SPEN, SPRR1A,
SPRR3, SSBP2, STC1, SUN1, SUSD6, SYNJ2, TACSTD2, TATDN2, TBC1D1, TBP, TBX3, TFF1, TFF3, TGFBR2, THBD, TIA1, TIAM1, TLR2, TMEM132A, TMEM230, TNC, TNFAIP2, TNFAIP3, TNFRSF10B, TNIP1,
TOB1, TOX3, TPCN1, TPPP3, TRAF1, TRIM22, TRIM29, TSPAN1, TSPAN4, TYMS, UCP2, UGCG, UPK1B, UTRN, VEGFC, WDTC1, YBX3, ZBED2, ZDHHC11, ZNF652

Down-regulated or lower (246):
ABCG2, ACAT2, ADAM12, AMPH, AQP3, ARG2, ARMCX3, ARMCX6, ARNT2, ASB8, ASS1, ATF4, AVPI1, AZGP1, B4GALT3, BEX3, BLVRB, BTBD2, CA11, CA4, CADPS2, CALML5, CARMIL1, CASP10, CBS,
CCNB1, CCNE2, CD36, CD8A, CDH17, CDKN2C, CEACAM1, CEACAM5, CEACAM7, CEMIP, CHAC1, CHI3L1, CHI3L2, CKB, CLCA1, CLTB, COG2, COL3A1, COL5A2, COLEC12, CPE, CRABP1, CSF2RB, CTH, CTNND1,
CTSW, CXCL12, CXCL13, CYB5A, CYCS, DAXX, DCN, DEFA5, DENND1B, DIPK1A, DLK1, DLX2, DNAJA3, DNAJC12, DNAJC6, DOK5, DPYSL3, E2F2, EDNRB, EEF1A2, EGFL6, EGR3, EHD3, EIF5A, EMP2,
EPHB3, EPYC, FABP4, FABP7, FAM8A1, FAXDC2, FOXO1, FRZB, GABRP, GAL, GATA6, GDF15, GGH, GLS, GMPR, GNAS, GOLPH3L, GRB7, GSPT2, GSTT1, GTPBP8, GUSB, GZMH, HAX1, HBD,
HEPH, HMG20B, HMGCS1, HOPX, HOXD1, HPGD, HSD17B11, HSD3B2, HSPA2, IDH2, IFITM1, IFITM3, IL17RB, ITGAE, JCHAIN, JMJD6, KLHDC3, KLRD1, KLRF1, KLRK1, KRT20, KRT81, LEFTY1, LGALS4, LPCAT1,
LTB, LUM, LYPD1, MAN2A1, MCL1, MEIS2, MFAP2, MINPP1, MME, MOSPD1, MS4A12, MSMO1, MUC2, MXI1, MYBL1, MYBPC1, NAGPA, NDRG4, NECTIN3, NEFH, NES, NEUROD1, NFATC3, NQO2, NR4A3,
OLFM4, OLFML3, PAPSS2, PCSK1, PDGFD, PDGFRA, PDLIM2, PDZK1IP1, PENK, PF4, PLEKHA5, PLGRKT, POLR2I, PON3, POSTN, PPBP, PPOX, PPP1R14D, PPP1R3C, PPP2R3A, PRKD1, PRUNE2, PSAT1, PTGDS, PTPRO,
QPCT, RAB15, RBM38, REEP1, REG3A, RIMS3, RNASE1, RNF5, RTN1, RTN2, RUNX3, SC5D, SCGB1D2, SELENBP1, SEMA5A, SFTPA2, SH3GL2, SHOX2, SIRT3, SLC17A7, SLC1A1, SLC1A3, SLC26A3, SLC2A1, SLC2A5,
SLC6A8, SMAD1, SNAP25, SPINK4, SRGN, ST6GALNAC5, ST8SIA1, STAT3, STK10, STMN2, SV2A, SV2B, SV2C, SYBU, TAC1, TAGLN3, TARP, TCEAL9, TGFBR3, TIMM22, TMEM176B, TMEM35A, TMSB15A, TOX, TPD52,
TRAF5, TRIB3, TRIM2, TTC38, TTC39A, TUBB2A, TUBB2B, TYROBP, UBA5, UBB, UGDH, USP25, USP7, VAV3, VPS45, VSNL1, VTCN1, WDR45, WLS, ZFP36L2, ZIC1
